Organism: Homo sapiens
Source: Harmonizome dataset GEO Signatures of Differentially Expressed Genes for Transcription Factor Perturbations
Set type: transcription factor perturbation
Association: gene-transcription factor associations by differential expression of gene following perturbation of transcription factor
Measurement: gene expression by microarray

Increased expression (89):
CBS, HEXIM1, NUP210, MBD4, PMS2P1, XPO7, NFATC2IP, BUB1B, BUD23, ACAT1, TGIF1, CENPA, GPR176, UBE2D2, DNAI2, SMNDC1, PTTG1, VRK3, TDP1, SYNPO2L, UBXN8, AQP3, EIF5, INTS1, H3C1,
RAB11FIP3, RANBP9, PPP1R3C, PYY2, MDM2, FAT2, TCP11L1, IGLV3-19, PYY, TMEM108, AURKA, CREB3L2, ARF1, UXT, VASH2, GPX5, DEPTOR, RB1CC1, ADAMTS6, BTNL8, GLRA2, ZNF276, VAMP2, TRIM65, HSF1,
PPP1CA, ZBTB44, MAPKAPK5-AS1, CRNN, RAB3B, CNR1, EPB41L1, SPANXA1, PHGDH, ETV1, ASNS, HNRNPA1P18, GDF10, FBXO11, IRS1, GSE1, ZMYND8, CACTIN, ABCA1, ZNF467, SSRP1, KLRD1, ANP32D, ENOSF1, POM121L9P,
ASRGL1, MTX1, CEMIP2, WDR59, LRCH4, HSD17B10, SNX24, ZNF500, ZNF287, KIAA0408, PDK2, LRRN2, CYP19A1, ATN1

Decreased expression (181):
TFF1, CELF1, RAB6A, KIAA1217, SCML1, CELA2B, RELA, SCGB2A1, CD163, NLRX1, NCF2, ANKRD7, KLF6, HTRA1, BDKRB2, FHL2, CCL7, WDR41, TOR1B, SLC27A6, MYD88, CEACAM6, CDC14A, ZNF552, ZCCHC24,
KIAA0930, SAXO6, LRRN3, SMAD7, DECR1, ST6GAL1, ALPI, ZBED5, CNTNAP2, FOXD4L1, ATF3, PGGT1B, CLDN3, ERAP1, ILK, PPP3CC, ITM2A, PCDHA6, RING1, TMCO1, TOR1AIP2, CCN2, RELB, NAV3, L1CAM,
SC5D, HRK, EGR3, RIN2, ALDH1A3, PLTP, EIF1AX, CYP2C8, ANXA2, NFE2L3, WWTR1, DCP1A, GSN, PRKCA, P4HA2, PHF3, TBC1D9B, BRSK2, TARP, BTF3P11, NAA50, LYPLA2, GAR1, PDZK1, GBP1,
CAP1, AMIGO2, FLII, SEPHS2, CBX2, SECTM1, TGFBI, KIR3DX1, CLCN7, DUSP3, RPH3AL, PISD, SMAGP, PLPP1, SPOCK1, CCKAR, THRAP3, TUBA4B, SYTL2, ICAM1, CRLF1, PALM2AKAP2, CBARP, DDX24, PGAP4,
GSN-AS1, MT1G, ACTG1, NPY2R, SLC26A10P, MUC3A, KRI1, VDR, GATM, MAGEC2, OXSR1, SDC4, LAMC1, CELA3A, ELOVL1, SPN, SLC13A3, FOXO1, GLTP, PGAP3, RNF138, VAMP8, TM2D1, SH3BGRL3, IRS4,
MAPRE1, ROR1, CYFIP2, VPS28, MFAP3L, CHST11, NFIB, SLC12A7, TASOR, RAD51D, RPL6, S100A6, SLC25A44, CD59, RNF185, B4GALT1, TMEM109, PARVB, EIF2AK1, NPM1, PLPPR4, ODF2, APOO, GNAL, UBTF,
DNAJC6, CRYBB2, USP5, DARS2, FMOD, CBR4, PFDN4, RBM47, HNRNPUL1, ZWINT, PPM1B, ABCB7, NUSAP1, HNRNPA1, PPP1R3A, PSMD3, CYP3A5, TERF2IP, LCMT1, ANKRD36B, SLC1A4, RXRA, RPS2, PMS2P3, GOLGA2,
CREBZF, TMPO, RBM14, MTMR12, EIF4EBP1, CABIN1

Gene list: stat3_00000000_a549_lof_human_gpl571_gse42979
Study: GSE42979
Link: http://www.ncbi.nlm.nih.gov/geo/query/acc.cgi?acc=GSE42979
